Set: CPC006 HCC515 6H-rosiglitazone hydrochloride-80.0
Species: Homo sapiens
Database: Enrichr library LINCS L1000 Chem Pert
Set type: genes differentially expressed after treatment with a drug or compound
Resource: https://clue.io/

Up-regulated or higher (32):
AOX1, ASPH, BBIP1, CAPN10, CASP1, CDK10, CEP76, CHD8, DNAH17, DNAJC4, DNPH1, DSG2, ECEL1, EHMT1, EI24, FAM184A, GCAT, HNRNPH2, IFT81, IPO7, KNOP1, NOTCH1, OLFML2B, PLCE1, PLK1,
PPP1R14B, PRB1, PRDX6, RMC1, RRP1B, TMEM97, TRIM13

Down-regulated or lower (10):
- DSP (desmoplakin)
- CLEC1B (C-type lectin domain family 1 member B)
- PPP2R3C (protein phosphatase 2 regulatory subunit B''gamma)
- HEMK1 (HemK methyltransferase 1, mitochondrial release factors N(5)-glutamine)
- ABCA4 (ATP binding cassette subfamily A member 4)
- AOAH (acyloxyacyl hydrolase)
- PLEKHH3 (pleckstrin homology, MyTH4 and FERM domain containing H3)
- COPS2 (COP9 signalosome subunit 2)
- ELK4 (ETS transcription factor ELK4)
- CDK6 (cyclin dependent kinase 6)
